Gene set: CPC006 NCIH1836 6H-pimozide-10.0
Species: Homo sapiens
Database: Enrichr library LINCS L1000 Chem Pert
Set type: genes differentially expressed after treatment with a drug or compound
Resource: https://clue.io/

Up-regulated or higher (108):
CEP72 CTBP2 COPZ1 CAD HAX1 TANC2 PRR14 TALDO1 NR0B2 PKP3 NR0B1 FAM234B EIF5A NRP1 NCK1 KDM4B NRIP3 SOX11 ITGBL1 MSX1 PIGH CTSE TCF20 CD1C WSB2
PYCR3 IL17RC QKI KATNA1 C1orf35 CACNA1G HBB JUN CALU NOX4 PLIN3 IFRD1 TM6SF1 SNHG20 PKLR CFAP68 HUS1 IFI44 PDLIM4 PATJ P2RY2 ADAMTS8 MACF1 PWP1 ADH5
INF2 EPOR DMWD IPO9 ALMS1 TM4SF1 CSK TAFAZZIN CYP51A1 LIMK1 INHBE PHC1 TBC1D1 ANGEL2 ARHGAP33 ARIH1 IL22RA1 HNRNPA3 ANGPT2 TCP11L1 ITGA8 LSM14A KIAA0509 CARD8 ACAA2
PDE4DIP IGFALS PDE3B NR4A1 BRF2 ATXN2L TCF12 COCH L1CAM RBM15B WNT7A CHRM2 REEP4 IFNA14 APBA1 CEP76 PPFIBP2 NPEPL1 UGDH PRPF18 DPF2 PSMB5 SPAG1 CHRNA5 CLCNKB
IL2RB NR2E3 PPIA PRDM5 TAOK2 ARHGAP19 IL16 KAZN

Down-regulated or lower (59):
ACO2, ACOX1, ACTC1, ADRB3, AKR1C1, AP1M2, ARHGAP25, ATXN2L, CALR, CCL19, CCL5, CHMP6, CLEC1B, CLSTN1, COL8A1, CREBL2, DHRS12, DHRS2, DKFZP547G183, DNAJC4, DNPH1, DPY19L2P2, DPYD, EGFR, ESRRA,
FADS2, FXYD5, GABRA4, GNPDA1, GTF2H4, HEBP1, HHEX, HLF, HLTF, HNRNPH2, IKBKB, IKBKE, JMJD6, KNOP1, KYAT3, MMP1, NALF2, OXCT1, PRB1, PSMC6, PTPN6, PVRIG, QTMAN, RAB31, SIRT5,
SLC25A16, TIAM1, ZNF79, ZNF862, ZNF91, ZSCAN18, ZSCAN2, ZSCAN5A, ZSWIM1
